# CALR

Organism: Homo sapiens
Source: Enrichr library LINCS L1000 CRISPR KO Consensus Sigs
Set type: genes differentially expressed after knockdown, knockout, mutation or overexpression of the named gene
Resource: https://maayanlab.cloud/sigcom-lincs/#/Download

Up-regulated or higher (245):
ACAT1 ACSL4 ADARB1 ADCY7 ADH1B ALG8 ANKS1A ANPEP APOC1 ARHGAP19 ARMCX1 ASPM ASS1 ATMIN ATP11B AZGP1 BAHCC1 BCHE BEX3 BNC2 BUB1 C2CD5 C4BPA CACNA2D2 CAMK2B
CASP1 CAVIN3 CBS CCL5 CCNB1 CCNF CCP110 CCR2 CD300A CD302 CD320 CD36 CD48 CD93 CDC20 CDC7 CDH1 CDKN2C CEBPA CELF2 CENPE CEP170 CES1 CHEK2 CHN2
CHRDL1 CHST12 CITED1 CKAP2 CKAP4 CLDN3 CLGN COL3A1 CPA3 CPE CPVL CRY1 CTSK CX3CR1 CXCL12 CXCL14 CXCL9 DCN DCPS DCXR DDX3Y DEGS1 DEK DENND1B DEPDC1
DIPK1A DLGAP5 DNMT3B DPYD EIF1AY EIF4E ELOVL5 EMP2 EXPH5 EXT1 F12 FABP4 FAM216A FASN FBLN1 FCER1A FGL2 FKBP10 FOXM1 FRZB GABRE GAS1 GGH GYG1 HABP2
HBB HBD HLA-DPA1 HLA-DPB1 HMMR HSD17B6 HSPA13 IGF1 IGFBP2 INPP5A INSIG1 ITGA4 JCHAIN KCTD12 KDM5D KIF14 KIF15 KIF18B KIF1A KIF20A KLRB1 LAMC1 LBR LCP2 LEPR
LGALS3BP LIMCH1 LMNB1 LPAR6 LPL LRRC8D LSM5 LSP1 LUM LYPLA1 MAGEA3 MAOA MBP MECOM MPHOSPH9 MS4A6A MXRA8 MYBL1 MYO1F NAV2 NAV3 NCAPD3 NEFH NELL2 NETO2
NMU NSD2 OLFM1 OTULINL PAK1 PBK PBX3 PCCB PCP4 PDGFRA PDGFRL PDLIM3 PER3 PIK3CD PJA2 PKIA PLA2G2A PLAC8 PLAT PLEK PLXNC1 POLE2 POLR3B POSTN PPP2R1B
PRC1 PRDX2 PRKAR2B PRR7 PTGER4 PTGIS PTGS2 PTN PTP4A2 PTPRC PTTG1 PYCARD RAD21 RAD23B RAD51AP1 RARRES2 RB1 RGS4 RPA3 RPS4Y1 RSBN1 RTN1 RTN2 RXRA SAMSN1
SCUBE2 SEMA4C SERPINE2 SERPINF1 SERPING1 SFRP4 SIDT2 SLC25A15 SLC2A4RG SLC37A4 SLC43A3 SLIT2 SLPI SPDL1 SPON2 SRGN SSX2IP STAU2 STK10 SUB1 SUZ12 TAF5 TARBP1 TARDBP THAP12
TIMP3 TMEM106C TMEM123 TMEM158 TMEM176B TMT1A TMX4 TSPAN7 TXNDC9 TYROBP UBE2N USP9Y WIPF1 WWC3 XK XYLT1 ZBTB18 ZCCHC24 ZIC1 ZW10

Down-regulated or lower (246):
PSAP, ARPP19, SLC7A11, NR0B1, RNASET2, KLF4, OFD1, SIK1, MVP, PI3, RBKS, S100A11, AKR1C3, ITGA6, MAN2A1, FGF13, CXCL5, EGR1, CXCL8, GSTP1, NLRP2, TNFAIP1, CXCL2, PLPP3, EMX2,
TNFRSF10B, CEACAM1, ABLIM1, TCTN2, TGFA, OSBPL2, KRT6A, KCNN4, NEBL, RAB25, POLD4, GCNT3, GADD45A, RGS13, CHI3L2, PMEPA1, ZDHHC11, MAP1LC3B, NDP, FUCA1, TFF2, ISG20, ZBTB38, SULT1C2, EIF2S3,
AREG, IER3, MCL1, CEBPB, PCDH9, MT1X, CRCT1, TSPAN8, GPR137B, PAPSS2, MT1F, EZR, DRC9, KLF6, CCN2, UBE2L6, RGCC, YBX3, TFF1, ETNPPL, PDK4, BBOX1, ID3, FDXR, STAG3,
CYP24A1, FN1, CST1, TM4SF20, GPRC5A, AKAP12, FOXC1, CD40, KCNN3, SCGB2A1, EREG, CD99, NBPF10, ECM1, ENC1, DAPK1, INAVA, SIRT3, ZMAT3, ANO1, SERPINA5, CLDN1, IRS1, RAB11FIP1, CYP26B1,
F2RL1, MUC5B, MT1M, SPRR2B, CTSH, STOM, CEBPZ, PCNA, KYNU, SERPINB5, GRN, S100A10, SCGB2A2, RHOB, GSN, GMDS, MYO5C, SAT1, CD79A, ASCC1, SALL1, SMOX, ADM, PFKP, NQO1,
BID, PERP, GOLM1, POU2AF1, QPCT, HOMER3, SERPINB7, RFTN1, P4HA2, RBMS1, ABHD6, LBH, CCNB1IP1, CDH13, PRDX1, MAP7, RAB9A, AMIGO2, DLX5, BAMBI, LGALS2, STXBP2, SLC6A14, HMOX1, SH3BGR,
RAB40B, TNIP1, KRAS, FOXG1, APOL2, GAPDH, DNAJA1, EGR3, SLC47A1, CEACAM6, MEF2C, CRIP1, S100A14, AIM2, GLUL, ITGB4, SMAD3, GADD45B, PMAIP1, TNFAIP2, MAFB, EGR2, JAK1, RELB, CCN1,
SOX9, EMP1, DKK3, PEG3, SCGB1D2, MET, KRT81, MSX1, SERPINB2, DKK1, ABCC3, ELF1, CEACAM5, SGK1, CLDN10, DNAJB1, DLG5, CTSA, ALDH1A1, S100A7, MUC5AC, PLAUR, DSP, SERPINB1, SERPINA3,
BHLHE41, CHST15, AGR2, UFM1, TPD52L1, CAMK2N1, RAMP1, GLG1, GABRP, S100P, FTH1, BMP2, NFATC3, AQP4, DYNC1I1, CXCL3, HMGCS1, IARS2, HSPH1, HSPA1A, EIF5, TUBB2A, CRISP3, HOPX, TIPARP,
COCH, BAALC, ATF3, SLC39A14, IL17RB, MAOB, LTF, UPK1B, YTHDF1, CDKN1A, CSTB, LAMC2, OXSR1, BIK, MARCKSL1, MT1G, SLC1A1, LY6D, SRC, SLC3A2, CCK
